Organism: Homo sapiens
Source: Harmonizome dataset Tahoe Therapeutics Tahoe 100M Perturbation Atlas
Set type: drug perturbation
Association: gene-drug perturbation associations by differential expression of gene following drug perturbation
Measurement: gene expression by RNA-seq

Increased expression (100):
HSP90AB1, PTMA, SPAG9, HSP90AA1, YWHAE, HNRNPA2B1, HSPD1, THBS1, PRRC2C, HSPA5, ZNF292, NPM1, MATR3, HNRNPU, ANXA5, TAF1D, HSP90B1, ITGB1, HDAC9, KMT2C, PABPC1, PUM1, TSC22D2, CDC73, NAMPT,
KMT2E, SUPT5H, KDM3A, FUBP1, STAG2, PLPP1, PJA2, MYO10, ANKRD33B, SET, FAM168A, MKLN1, ENAH, TMSB4X, OGA, FNDC3B, LUC7L3, DSCAM, CANX, TRIO, ZFAND3, FIP1L1, RAD21, USP53, WDR43,
EIF5B, HNRNPA1, SLC5A3, SMG7, DNAJC5, QKI, TLK1, LUC7L2, EIF3E, ADAM9, EIF4G1, PUM2, HNRNPR, FNDC3A, RAB3GAP1, APP, BZW1, NFAT5, SNRNP200, ZC3HAV1, TCEA1, ELOVL5, EIF3A, PPP2R5E, MB21D2,
NUP58, PDS5B, TPR, FXR1, XPO4, KIF5B, CAMTA1, HDAC2, MEMO1, YES1, CYRIB, TMEM41B, PCDH18, PNISR, LRPPRC, RBM33, POLR2B, NOP58, HNRNPH3, SSR1, HNRNPH1, ANXA2, CCN2, ANXA1, ZNF451

Decreased expression (100):
- IMMP2L (inner mitochondrial membrane peptidase subunit 2)
- ERBB4 (erb-b2 receptor tyrosine kinase 4)
- CADM2 (cell adhesion molecule 2)
- COL11A1 (collagen type XI alpha 1 chain)
- VIM (vimentin)
- GAPDH (glyceraldehyde-3-phosphate dehydrogenase)
- CDH10 (cadherin 10)
- PEG10 (paternally expressed 10)
- PARD3B (par-3 family cell polarity regulator beta)
- RBMS3 (RNA binding motif single stranded interacting protein 3)
- RPL35A (ribosomal protein L35a)
- PCDH9 (protocadherin 9)
- PCLO (piccolo presynaptic cytomatrix protein)
- TENM3 (teneurin transmembrane protein 3)
- CDH6 (cadherin 6)
- RAD51B (RAD51 paralog B)
- PFN1 (profilin 1)
- ROBO1 (roundabout guidance receptor 1)
- HCN1 (hyperpolarization activated cyclic nucleotide gated potassium channel 1)
- FOXP2 (forkhead box P2)
- COL5A2 (collagen type V alpha 2 chain)
- NFKBIA (NFKB inhibitor alpha)
- MARCKS (myristoylated alanine rich protein kinase C substrate)
- ACTG1 (actin gamma 1)
- HS3ST5 (heparan sulfate-glucosamine 3-sulfotransferase 5)
- TUBA1B (tubulin alpha 1b)
- TOP2A (DNA topoisomerase II alpha)
- RPS19 (ribosomal protein S19)
- GPC3 (glypican 3)
- TMSB10 (thymosin beta 10)
- RPLP0 (ribosomal protein lateral stalk subunit P0)
- CRISPLD1 (cysteine rich secretory protein LCCL domain containing 1)
- MAML2 (mastermind like transcriptional coactivator 2)
- USP34 (ubiquitin specific peptidase 34)
- SHROOM3 (shroom family member 3)
- ZBTB20 (zinc finger and BTB domain containing 20)
- HMGB1 (high mobility group box 1)
- CSMD3 (CUB and Sushi multiple domains 3)
- PCDH7 (protocadherin 7)
- METAP2 (methionyl aminopeptidase 2)
- MEIS2 (Meis homeobox 2)
- ARHGAP15 (Rho GTPase activating protein 15)
- RPLP1 (ribosomal protein lateral stalk subunit P1)
- RPS27A (ribosomal protein S27a)
- DLG1 (discs large MAGUK scaffold protein 1)
- NCAM2 (neural cell adhesion molecule 2)
- SIPA1L3 (signal induced proliferation associated 1 like 3)
- VPS13B (vacuolar protein sorting 13 homolog B)
- SKIL (SKI like proto-oncogene)
- UACA (uveal autoantigen with coiled-coil domains and ankyrin repeats)
- POTEF (POTE ankyrin domain family member F)
- ACTN4 (actinin alpha 4)
- SEMA3C (semaphorin 3C)
- ZFPM2 (zinc finger protein, FOG family member 2)
- NRIP1 (nuclear receptor interacting protein 1)
- ARID1B (AT-rich interaction domain 1B)
- ADGRL3 (adhesion G protein-coupled receptor L3)
- FBXO17 (F-box protein 17)
- NTM (neurotrimin)
- MDK (midkine)
- RASAL2 (RAS protein activator like 2)
- TOX (thymocyte selection associated high mobility group box)
- CHD9 (chromodomain helicase DNA binding protein 9)
- ADGRG6 (adhesion G protein-coupled receptor G6)
- PRORP (protein only RNase P catalytic subunit)
- MAGT1 (magnesium transporter 1)
- CTNNA2 (catenin alpha 2)
- R3HDM1 (R3H domain containing 1)
- RPS24 (ribosomal protein S24)
- RPL35 (ribosomal protein L35)
- RPL32 (ribosomal protein L32)
- ZSWIM6 (zinc finger SWIM-type containing 6)
- CENPF (centromere protein F)
- SGO2 (shugoshin 2)
- JMJD1C (jumonji domain containing 1C)
- GOLIM4 (golgi integral membrane protein 4)
- LYST (lysosomal trafficking regulator)
- CDH19 (cadherin 19)
- NDRG1 (N-myc downstream regulated 1)
- EPB41 (erythrocyte membrane protein band 4.1)
- SOX5 (SRY-box transcription factor 5)
- TRPS1 (transcriptional repressor GATA binding 1)
- HMGA1 (high mobility group AT-hook 1)
- FRMD5 (FERM domain containing 5)
- FTL (ferritin light chain)
- RPS6 (ribosomal protein S6)
- ADGRL2 (adhesion G protein-coupled receptor L2)
- SLC25A5 (solute carrier family 25 member 5)
- PBX3 (PBX homeobox 3)
- MBD5 (methyl-CpG binding domain protein 5)
- ITM2B (integral membrane protein 2B)
- RALGAPA1 (Ral GTPase activating protein catalytic subunit alpha 1)
- PROS1 (protein S)
- CBFA2T2 (CBFA2/RUNX1 partner transcriptional co-repressor 2)
- ZNF385D (zinc finger protein 385D)
- MRPS6 (mitochondrial ribosomal protein S6)
- ASXL2 (ASXL transcriptional regulator 2)
- PGK1 (phosphoglycerate kinase 1)
- HSPB1 (heat shock protein family B (small) member 1)
- PRR16 (proline rich 16)

Gene set: Acetazolamide_NCI-H661
Acetazolamide perturbation in NCI-H661 cell line (Tahoe Therapeutics)
